Organism: Homo sapiens
Source: Enrichr library LINCS L1000 Chem Pert
Set type: genes differentially expressed after treatment with a drug or compound
Resource: https://clue.io/

Up-regulated or higher (62):
ACTG1 ADH5 ADRA1A ADSL ALDH18A1 ALG12 ANK2 ANXA2P1 ANXA2P2 AOX1 AP2S1 APBB2 APOE ASB4 ASRGL1 ATP2A3 ATXN2L AURKA BABAM2 BEST2 BNIP3L BPESC1 CCN2 CDC40 CDC45
CDH3 CLTB CPNE6 DICER1 DLEC1 DMAC2 DNAH9 DYNC2LI1 ETHE1 GH1 GP9 HEMK1 IGF2BP2 IGHM IL16 IMPG1 ITGB3 KPLCE LIG3 NOL3 NPBWR2 NPEPL1 NR2F6 PACSIN3 PLCB3
PMP22 PMPCA PNLIPRP2 PTMA RARB ST3GAL6 TMEM97 UBE2C ZWILCH ZWINT ZXDB ZXDC

Down-regulated or lower (52):
SKIC2, NAXD, SHTN1, ITCH, NR4A3, CYP4A11, RBKS, CLDN11, ADD3, DSG2, BTN3A3, GPER1, SEC63, AGK, HAUS5, EFHD1, CACNB1, AURKB, FUT7, TMEM109, ARID1A, DDX4, ATP5MJ, FCER1G, NUP93,
CUL4B, DAG1, DSC3, TSKU, CUL9, NPAS2, RANBP9, EXOG, ATG3, ARID3B, AK2, CRB1, CDH10, MYO10, BUB1, GINS3, AKTIP, DARS1, PPWD1, CDC25B, INTS9, DCAF8, HIRA, GHRHR, CBFA2T2,
NPRL3, ENOPH1

Gene list: CPC006 HEPG2 6H-BRD-K00317371-10.0
